citiolone-2176
Homo sapiens, Harmonizome dataset CMAP Signatures of Differentially Expressed Genes for Small Molecules

Set type: small molecule perturbation
Association: gene-small molecule associations by differential expression of gene following small molecule perturbation
Measurement: gene expression by microarray

Increased expression (97):
- AGAP2 (ArfGAP with GTPase domain, ankyrin repeat and PH domain 2)
- AGTR1 (angiotensin II receptor type 1)
- ANKRD40 (ankyrin repeat domain 40)
- ASPSCR1 (ASPSCR1 tether for SLC2A4, UBX domain containing)
- BEST1 (bestrophin 1)
- BIN1 (bridging integrator 1)
- BMP7 (bone morphogenetic protein 7)
- CBFA2T2 (CBFA2/RUNX1 partner transcriptional co-repressor 2)
- CCDC33 (coiled-coil domain containing 33)
- CD24 (CD24 molecule)
- CD59 (CD59 molecule (CD59 blood group))
- CFAP410 (cilia and flagella associated protein 410)
- CLTB (clathrin light chain B)
- CNOT4 (CCR4-NOT transcription complex subunit 4)
- CSNK1E (casein kinase 1 epsilon)
- CTIF (cap binding complex dependent translation initiation factor)
- CYLD (CYLD lysine 63 deubiquitinase)
- DMRT1 (doublesex and mab-3 related transcription factor 1)
- DNAJA4 (DnaJ heat shock protein family (Hsp40) member A4)
- DNMT3A (DNA methyltransferase 3 alpha)
- DOP1B (DOP1 leucine zipper like protein B)
- DZIP3 (DAZ interacting zinc finger protein 3)
- EDRF1 (erythroid differentiation regulatory factor 1)
- ELL2 (elongation factor for RNA polymerase II 2)
- EML2 (EMAP like 2)
- EPHB2 (EPH receptor B2)
- EXOSC2 (exosome component 2)
- FBXL2 (F-box and leucine rich repeat protein 2)
- FBXW10B (F-box and WD repeat domain containing 10B)
- FCAR (Fc alpha receptor)
- FGB (fibrinogen beta chain)
- FGF23 (fibroblast growth factor 23)
- FKBP5 (FKBP prolyl isomerase 5)
- FXYD3 (FXYD domain containing ion transport regulator 3)
- GATM (glycine amidinotransferase)
- GLDC (glycine decarboxylase)
- GLP1R (glucagon like peptide 1 receptor)
- GNG11 (G protein subunit gamma 11)
- GRIP2 (glutamate receptor interacting protein 2)
- GRM7 (glutamate metabotropic receptor 7)
- HLCS (holocarboxylase synthetase)
- HNF1B (HNF1 homeobox B)
- HUWE1 (HECT, UBA and WWE domain containing E3 ubiquitin protein ligase 1)
- IFT70A (intraflagellar transport 70A)
- IL1R2 (interleukin 1 receptor type 2)
- IL6ST (interleukin 6 cytokine family signal transducer)
- ITPR2 (inositol 1,4,5-trisphosphate receptor type 2)
- JAK3 (Janus kinase 3)
- KCNA5 (potassium voltage-gated channel subfamily A member 5)
- KLF3 (KLF transcription factor 3)
- LAMC3 (laminin subunit gamma 3)
- LMO7 (LIM domain 7)
- LRP3 (LDL receptor related protein 3)
- MAP4 (microtubule associated protein 4)
- MAPK7 (mitogen-activated protein kinase 7)
- MBNL2 (muscleblind like splicing regulator 2)
- MIR22HG (MIR22 host gene)
- NFATC4 (nuclear factor of activated T cells 4)
- NKX2-5 (NK2 homeobox 5)
- OPCML (opioid binding protein/cell adhesion molecule like)
- P2RY6 (pyrimidinergic receptor P2Y6)
- PCSK1N (proprotein convertase subtilisin/kexin type 1 inhibitor)
- PDE4DIP (phosphodiesterase 4D interacting protein)
- PERP (p53 apoptosis effector related to PMP22)
- PHAF1 (phagophore assembly factor 1)
- RAB40B (RAB40B, member RAS oncogene family)
- RAC3 (Rac family small GTPase 3)
- RASAL2 (RAS protein activator like 2)
- RB1 (RB transcriptional corepressor 1)
- RBMS3 (RNA binding motif single stranded interacting protein 3)
- RDH16 (retinol dehydrogenase 16)
- SARM1 (sterile alpha and TIR motif containing 1)
- SLAMF7 (SLAM family member 7)
- SLAMF8 (SLAM family member 8)
- SLC17A2 (solute carrier family 17 member 2)
- SLC24A1 (solute carrier family 24 member 1)
- SLN (sarcolipin)
- SPAG8 (sperm associated antigen 8)
- SPRR2B (small proline rich protein 2B)
- SSX3 (SSX family member 3)
- STOM (stomatin)
- SVEP1 (sushi, von Willebrand factor type A, EGF and pentraxin domain containing 1)
- SYCE1L (synaptonemal complex central element protein 1 like)
- SYN2 (synapsin II)
- TACSTD2 (tumor associated calcium signal transducer 2)
- TAOK2 (TAO kinase 2)
- THBS1 (thrombospondin 1)
- TM4SF5 (transmembrane 4 L six family member 5)
- TMPRSS15 (transmembrane serine protease 15)
- TNFRSF4 (TNF receptor superfamily member 4)
- TNFSF14 (TNF superfamily member 14)
- TRAPPC9 (trafficking protein particle complex subunit 9)
- TRPC1 (transient receptor potential cation channel subfamily C member 1)
- VASH1 (vasohibin 1)
- YOD1 (YOD1 deubiquitinase)
- ZBTB16 (zinc finger and BTB domain containing 16)
- ZBTB38 (zinc finger and BTB domain containing 38)

Decreased expression (98):
- CCRL2 (C-C motif chemokine receptor like 2)
- RAB3A (RAB3A, member RAS oncogene family)
- BIK (BCL2 interacting killer)
- VPS33A (VPS33A core subunit of CORVET and HOPS complexes)
- BTF3P12 (basic transcription factor 3 pseudogene 12)
- RAB23 (RAB23, member RAS oncogene family)
- ERN2 (endoplasmic reticulum to nucleus signaling 2)
- TESK1 (testis associated actin remodelling kinase 1)
- NKX3-2 (NK3 homeobox 2)
- CYP2W1 (cytochrome P450 family 2 subfamily W member 1)
- NDE1 (nudE neurodevelopment protein 1)
- RNF126P1 (ring finger protein 126 pseudogene 1)
- TGFBR3 (transforming growth factor beta receptor 3)
- ZBTB22 (zinc finger and BTB domain containing 22)
- FHL3 (four and a half LIM domains 3)
- PLP1 (proteolipid protein 1)
- PPP1R3C (protein phosphatase 1 regulatory subunit 3C)
- LZTS3 (leucine zipper tumor suppressor family member 3)
- NAGPA (N-acetylglucosamine-1-phosphodiester alpha-N-acetylglucosaminidase)
- FSTL3 (follistatin like 3)
- KLHL28 (kelch like family member 28)
- SPI1 (Spi-1 proto-oncogene)
- CRELD1 (CRELD disulfide isomerase 1)
- MDM4 (MDM4 regulator of p53)
- PLCD1 (phospholipase C delta 1)
- SPAG1 (sperm associated antigen 1)
- TMEM183A (transmembrane protein 183A)
- MAK (male germ cell associated kinase)
- ZNF134 (zinc finger protein 134)
- DBR1 (debranching RNA lariats 1)
- SLC50A1 (solute carrier family 50 member 1)
- ZMAT5 (zinc finger matrin-type 5)
- PNOC (prepronociceptin)
- CPTP (ceramide-1-phosphate transfer protein)
- MAPK12 (mitogen-activated protein kinase 12)
- ZNF747 (zinc finger protein 747)
- FOXN2 (forkhead box N2)
- TPM3 (tropomyosin 3)
- PARG (poly(ADP-ribose) glycohydrolase)
- MRTFB (myocardin related transcription factor B)
- TMEM242 (transmembrane protein 242)
- ERCC6L (ERCC excision repair 6 like DNA helicase)
- TUBB2A (tubulin beta 2A class IIa)
- INF2 (inverted formin 2)
- PMFBP1 (polyamine modulated factor 1 binding protein 1)
- PLA2G7 (phospholipase A2 group VII)
- MKRN3 (makorin ring finger protein 3)
- N4BP2L2-IT2 (N4BPL2 intronic transcript 2)
- ARMC7 (armadillo repeat containing 7)
- BGLAP (bone gamma-carboxyglutamate protein)
- TSPAN5 (tetraspanin 5)
- MBD5 (methyl-CpG binding domain protein 5)
- ADAM15 (ADAM metallopeptidase domain 15)
- AGPAT4 (1-acylglycerol-3-phosphate O-acyltransferase 4)
- TAF15 (TATA-box binding protein associated factor 15)
- SUSD6 (sushi domain containing 6)
- TAS2R10 (taste 2 receptor member 10)
- SLC35F6 (solute carrier family 35 member F6)
- ZNF37BP (zinc finger protein 37B, pseudogene)
- STRN (striatin)
- KCNS1 (potassium voltage-gated channel modifier subfamily S member 1)
- USB1 (U6 snRNA biogenesis phosphodiesterase 1)
- GNG4 (G protein subunit gamma 4)
- NBEA (neurobeachin)
- LRFN4 (leucine rich repeat and fibronectin type III domain containing 4)
- CCDC106 (coiled-coil domain containing 106)
- SLC12A8 (solute carrier family 12 member 8)
- MACF1 (microtubule actin crosslinking factor 1)
- H2AC13 (H2A clustered histone 13)
- PAK1 (p21 (RAC1) activated kinase 1)
- NHEJ1 (non-homologous end joining factor 1)
- CDR2L (cerebellar degeneration related protein 2 like)
- DYNC2H1 (dynein cytoplasmic 2 heavy chain 1)
- IPPK (inositol-pentakisphosphate 2-kinase)
- CEP170B (centrosomal protein 170B)
- EXOSC1 (exosome component 1)
- CCDC71 (coiled-coil domain containing 71)
- MRM1 (mitochondrial rRNA methyltransferase 1)
- ZNF493 (zinc finger protein 493)
- RECQL4 (RecQ like helicase 4)
- TCTN2 (tectonic family member 2)
- FGL1 (fibrinogen like 1)
- SYCP2 (synaptonemal complex protein 2)
- CYSLTR1 (cysteinyl leukotriene receptor 1)
- ASCC1 (activating signal cointegrator 1 complex subunit 1)
- KCTD20 (potassium channel tetramerization domain containing 20)
- SIL1 (SIL1 nucleotide exchange factor)
- SLC44A1 (solute carrier family 44 member 1)
- GTF3C5 (general transcription factor IIIC subunit 5)
- SLC9A1 (solute carrier family 9 member A1)
- PKIG (cAMP-dependent protein kinase inhibitor gamma)
- RTL8A (retrotransposon Gag like 8A)
- GNL3LP1 (G protein nucleolar 3 like pseudogene 1)
- EPHA4 (EPH receptor A4)
- TTLL1 (TTL family tubulin polyglutamylase complex subunit L1)
- ADGRG2 (adhesion G protein-coupled receptor G2)
- PIP5K1C (phosphatidylinositol-4-phosphate 5-kinase type 1 gamma)
- SLC15A3 (solute carrier family 15 member 3)
